Organism: Mus musculus
Source: Enrichr library SysMyo Muscle Gene Sets
Set type: genes differentially expressed in disease samples or models against controls
Resource: http://sys-myo.rhcloud.com/

Down-regulated or lower (123):
- Aamdc (adipogenesis associated Mth938 domain containing)
- Amhr2 (anti-Mullerian hormone type 2 receptor)
- Prkag3 (protein kinase, AMP-activated, gamma 3 non-catalytic subunit)
- Wdr70 (WD repeat domain 70)
- Clu (clusterin)
- Wfdc1 (WAP four-disulfide core domain 1)
- Tmem184c (transmembrane protein 184C)
- Jagn1 (jagunal vesicle mediated transporter 1)
- Slc37a4 (solute carrier family 37 (glucose-6-phosphate transporter), member 4)
- Spcs2 (signal peptidase complex subunit 2 homolog (S. cerevisiae))
- Ampd1 (adenosine monophosphate deaminase 1)
- Mettl5 (methyltransferase 5, N6-adenosine)
- BC023829
- Hoxd10 (homeobox D10)
- St8sia5 (ST8 alpha-N-acetyl-neuraminide alpha-2,8-sialyltransferase 5)
- Jph2 (junctophilin 2)
- Nudt18 (nudix hydrolase 18)
- Tpbgl (trophoblast glycoprotein-like)
- Sypl2 (synaptophysin like 2)
- Acyp2 (acylphosphatase 2, muscle type)
- Esr1 (estrogen receptor 1 (alpha))
- Bud23 (BUD23, rRNA methyltransferase and ribosome maturation factor)
- Sms (spermine synthase)
- Eif4ebp2 (eukaryotic translation initiation factor 4E binding protein 2)
- Hjv (hemojuvelin BMP co-receptor)
- Cdh4 (cadherin 4)
- Dusp3 (dual specificity phosphatase 3 (vaccinia virus phosphatase VH1-related))
- Pla2g7 (phospholipase A2, group VII (platelet-activating factor acetylhydrolase, plasma))
- Actn3 (actinin alpha 3)
- Xrcc5 (X-ray repair complementing 5)
- Aqp4 (aquaporin 4)
- Trappc11 (trafficking protein particle complex 11)
- Lsp1 (lymphocyte specific 1)
- Mss51 (MSS51 mitochondrial translational activator)
- Selenow (selenoprotein W)
- Tbc1d16 (TBC1 domain family, member 16)
- Tmem63a (transmembrane protein 63a)
- Camk2a (calcium/calmodulin-dependent protein kinase II alpha)
- Park7 (Parkinson disease (autosomal recessive, early onset) 7)
- Mapt (microtubule-associated protein tau)
- Atp1b2 (ATPase, Na+/K+ transporting, beta 2 polypeptide)
- Sox6os (SRY (sex determining region Y)-box 6, opposite strand)
- Hbegf (heparin-binding EGF-like growth factor)
- Asb14 (ankyrin repeat and SOCS box-containing 14)
- Ttll7 (tubulin tyrosine ligase-like family, member 7)
- Srf (serum response factor)
- Plekhb1 (pleckstrin homology domain containing B1)
- Acvr1b (activin A receptor, type 1B)
- Aebp1 (AE binding protein 1)
- Mettl23 (methyltransferase like 23)
- Nos1 (nitric oxide synthase 1, neuronal)
- Macir (macrophage immunometabolism regulator)
- Bccip (BRCA2 and CDKN1A interacting protein)
- Fsd2 (fibronectin type III and SPRY domain containing 2)
- Lrrfip1 (leucine rich repeat (in FLII) interacting protein 1)
- 1700025G04Rik (RIKEN cDNA 1700025G04 gene)
- Reep1 (receptor accessory protein 1)
- Smyd2 (SET and MYND domain containing 2)
- Smarcd3 (SWI/SNF related BAF chromatin remodeling complex subunit D3)
- Hsd17b7 (hydroxysteroid (17-beta) dehydrogenase 7)
- Htra1 (HtrA serine peptidase 1)
- Tfeb (transcription factor EB)
- Mapk12 (mitogen-activated protein kinase 12)
- Mylk2 (myosin, light polypeptide kinase 2, skeletal muscle)
- C2cd2 (C2 calcium-dependent domain containing 2)
- Exoc7 (exocyst complex component 7)
- Spast (spastin)
- Klhdc3 (kelch domain containing 3)
- Bpgm (2,3-bisphosphoglycerate mutase)
- Tspan8 (tetraspanin 8)
- Il12a (interleukin 12a)
- Pgm2 (phosphoglucomutase 2)
- Dusp14 (dual specificity phosphatase 14)
- Satb1 (special AT-rich sequence binding protein 1)
- Dicer1 (dicer 1, ribonuclease type III)
- Gm11451 (predicted gene 11451)
- Jak2 (Janus kinase 2)
- Tfg (Trk-fused gene)
- Phka1 (phosphorylase kinase alpha 1)
- Hhatl (hedgehog acyltransferase-like)
- Lgalsl (galectin like)
- Arl3 (ADP-ribosylation factor-like 3)
- Gpr155 (G protein-coupled receptor 155)
- Eef1akmt1 (EEF1A alpha lysine methyltransferase 1)
- Hif1an (hypoxia-inducible factor 1, alpha subunit inhibitor)
- Cmbl (carboxymethylenebutenolidase homolog)
- Ces1d (carboxylesterase 1D)
- Tigar (Trp53 induced glycolysis regulatory phosphatase)
- Fam78a (family with sequence similarity 78, member A)
- Sox6 (SRY (sex determining region Y)-box 6)
- Egf (epidermal growth factor)
- Tdrp (testis development related protein)
- Naa16 (N(alpha)-acetyltransferase 16, NatA auxiliary subunit)
- Pcx (pyruvate carboxylase)
- Srebf1 (sterol regulatory element binding transcription factor 1)
- Pdlim7 (PDZ and LIM domain 7)
- Mybph (myosin binding protein H)
- Dnase1l1 (deoxyribonuclease 1-like 1)
- Eloc (elongin C)
- Rhpn2 (rhophilin, Rho GTPase binding protein 2)
- Casq1 (calsequestrin 1)
- Adcy9 (adenylate cyclase 9)
- Wnt4 (WNT family member 4)
- Hacd1 (3-hydroxyacyl-CoA dehydratase 1)
- Pla2g5 (phospholipase A2, group V)
- Me1 (malic enzyme 1, NADP(+)-dependent, cytosolic)
- Ssr2 (signal sequence receptor, beta)
- Ifngr2 (interferon gamma receptor 2)
- Cib2 (calcium and integrin binding family member 2)
- Rdm1 (RAD52 motif 1)
- Prxl2b (peroxiredoxin like 2B)
- Stab2 (stabilin 2)
- Cbfb (core binding factor beta)
- Xtbd1 (XRN2 binding domain containing 1)
- Laptm4b (lysosomal-associated protein transmembrane 4B)
- Haus1 (HAUS augmin-like complex, subunit 1)
- Kazald1 (Kazal-type serine peptidase inhibitor domain 1)
- Asb11 (ankyrin repeat and SOCS box-containing 11)
- Slc38a4 (solute carrier family 38, member 4)
- Mrln (myoregulin)
- 2310040G24Rik (RIKEN cDNA 2310040G24 gene)
- Plpp7 (phospholipid phosphatase 7 (inactive))
- Hras (Hras proto-oncogene, GTPase)

Gene set: MGS794 Murine age16wk gastr RIP140 ko v WT E-BAIR-13
Study: E-BAIR-13
